Gene list: BRD-K44537081
Species: Homo sapiens
Database: Harmonizome dataset LINCS L1000 CMAP Chemical Perturbation Consensus Signatures
Set type: small molecule perturbation
Association: gene-small molecule associations by differential expression of gene following small molecule perturbation
Measurement: gene expression by L1000 assay

Increased expression (212):
CLDN1 TRIM37 USP32 PPBP PSPC1 CRYBG3 GATA6 UPF2 AJAP1 AMACR IL18R1 PTPRD DHX15 DDN COL5A2 SMG7 RAB33B KCMF1 CLDN16 FCN1 TLE4 FUBP3 STK3 PSORS1C2 DGCR5
TXK PPM1B SLC68A1 PLXNC1 CHML STAG1 GNLY PF4 HEPH ELF2 AURKAIP1 H2BC12 CUL3 PPM1D MBNL3 AVPI1 IL33R USP6NL STEEP1 SMC5 CLIC5 PPEF1 MEX3C GIPC2 DRD4
JTB MINDY3 SLC12A1 PAWR SECISBP2 CXCR2 SV2C F11R CORIN CHD1 A1CF OVGP1 ACTL7A SLC17A1 ZC3H14 SNCA CACNA2D3 CDK17 KCNMB2 SLC15A1 KLF10 HSPA12A MTM1 ARPC2 PDPK1
EPHX3 UBE3A CEP162 LARGE1 SATB2 EML1 TEK SMIM7 PSIP1 FAM111A MIA2 CEP63 MTMR9 DYNC1LI1 RIC8B CADM1 DUSP7 SYT1 CCNA1 UGT2A3 ATP8A1 PAIP2B SKA1 HHLA2 PPIP5K2
CCDC88C GRSF1 MSLN APC GPR88 ECEL1 TSLIG3A PPM1A JADE3 OTUD4 KCNMB3 ARIH1 ACTN3 FOXJ3 DUT LRRC2 LARS1 SOX3 MLH3 C5orf22 MAN2A2 USP12P1 FECH RAPGEF4 CCSER2
EP300 ARHGAP19 ANGEL2 AP5S1 NPY1R MPHOSPH9 FBXW11 CREBBP AASS GLRX2 USP8 PARPBP PTPN21 SMC1A FETUB VCAM1 SETD3 SCN11A CEP85 IFI27 NR1I2 GPR32 SLC34A1 RAPGEF5 TUT7
BRD7P3 SIRT1 EGOT MYRIP EIF5B MMP17 YOD1 FER ACE2 NR2F2 NECAB2 IFT25 MBD1 RBM22 SOCS5 LY6G6C KCTD9 ADAM2 KCNMB4 ZNF189 SAP30L ATP10B THSD4 ALLC AFG2B
SLCO3A1 CHN2 KPLCE OR2S2 EDRF1 CDH2 FXYD7 SKIC3 MC4R POLR3B CBLL1 NR5A1 CASKIN2 RANBP6 CCNF PIGZ DSC2 GFOD1 LDB2 NR5A2 G3BP1 TSNAX GNRH1 CYP4F2 FCGR3B
DAAM1 F2RL1 KLK1 RAD17 TSPAN8 HOXD9 LANCL1 ACBD4 NARS1 ZBTB7A KCNJ4 CDC14A

Decreased expression (219):
FKBP4, PTPN7, NIT1, DRC4, PLP2, PTPRF, LPAR2, GPSM3, CWC25, NTRK2, OMG, GGA2, CIAO2B, MYOC, MIR9-1HG, TBCB, TIMP4, ATP4A, LGALS9, RND2, CABIN1, RAB27A, AP1B1, GALNT7, PAFAH1B3,
TMEM248, ZNF274, GABRB1, PHKA1, LRP5, PSMB6, SNORA21, TIMP1, CDK20, NFIX, PSMB3, HIPK2, NHERF1, BANF1, EIF2B5, GMIP, ATF6, ZNF195, BAALC, SLC16A6, COX7A1, FUZ, RRAGB, SCD5, HSBP1,
PARL, SPEG, PEF1, PSMB4, MGP, HSPB1, SLC29A2, KMO, PCDHGB6, SNTA1, PDCD6, LAIR1, ADAM28, ETHE1, TMEM120B, SLC22A5, CIB1, TMEM231, NDRG2, HS3ST1, AHCYL1, DPH5, RALGDS, SV2A, AVPR1A,
GFAP, C1QA, PRKY, PPFIA4, PSCA, NRN1, MBTPS2, PHC1, ARID5A, SNF8, GBP2, DPP3, CCS, MACROD1, GGTLC1, FCER2, HOXB2, FCGBP, ITPR1, PSMB1, PITX1, MSTN, TCIRG1, ACTR1B, HLA-DMB,
STX4, CBLN1, SLN, MAGEH1, ATP6V1F, MDFI, TERF2, MDK, MT3, PHYH, CRYAB, PRAME, LOX, PLEKHB1, ETFB, AP1G2, PRKAG2, CHCHD2, TRIM31, NAV2, SOCS1, GSDMB, CARTPT, ZNF253, ZNF702P,
ICOSLG, GABRA6, DGKG, PSMC4, UTY, PPP1CA, PDPR, CD52, B4GAT1, OR5I1, SLC2A11, TNFSF14, CCNO, MIS18A, CXCR6, PLA2G4C, CD82, EFNA3, ZNF76, IKBKB, EIF3I, ACTA2, NCKAP1L, ERO1A, DOP1B,
CAPG, C1QB, TMEM156, SAMSN1, ELMO3, CD59, DLG3, PEX19, SCAMP1, SIPA1, IKBKE, GGT5, SMARCD3, ATG7, PHOX2A, STK16, TRIM45, HABP2, ASPH, ZNF43, STAT6, SASH3, NSFL1C, TMEM43, PLAAT4,
STEAP3, TNFSF18, FXYD5, MPL, ZNF614, PFDN5, SLC4A7, ITGA5, SLC1A6, KAT5, NFKBIA, ECH1, TNFRSF9, APOE, AKIP1, TREM2, MARCHF1, TPST2, UFC1, HAUS4, CSF1, PFDN2, CLUHP3, ARFIP2, ALDOA,
TSPO, COQ9, BCO1, HLA-DRB6, SDHC, CYP2R1, SAV1, ZNF280A, ISYNA1, COA3, PLEKHO1, TNR, TCN2, CTLA4, ADORA2B, NUPR1, UBE2I, POM121L9P, WSB1
